Gene list: BRD-A19500257_geldanamycin_MCF10A_24_h_10_um
Species: Homo sapiens
Database: Harmonizome dataset LINCS L1000 CMAP Signatures of Differentially Expressed Genes for Small Molecules
Set type: small molecule perturbation
Association: gene-small molecule associations by differential expression of gene following small molecule perturbation
Measurement: gene expression by L1000 assay

Increased expression (215):
TRIM29, UCHL1, MDK, SULT1A1, ACKR3, SERPINB4, FAXDC2, CST1, 1060P11.3, PDGFRL, CYB5R1, GSTM3, TRPS1, COL21A1, PNRC1, LTBP1, GOLGB1, GPM6B, EFHD1, HSPA1A, USP9X, YPEL5, MARCHF6, CA12, PLPP3,
GDF15, AKR1B10, HSP90B1, BLNK, ATP9A, OSR2, F13A1, CCNG2, PIK3C2B, SCYL3, DDR1, GATA3, SGCE, ABHD4, DAB2, SCUBE2, CD14, CRYAB, WIPI1, IGSF1, ANGPTL2, DST, ZNF91, UCP2, ADCY9,
CFD, GABARAPL1, LCN2, MAP1A, DCN, JAM3, FBLN1, GLUL, TXNIP, GSE1, CLU, MLLT11, COL6A1, CCL5, AKAP9, FOXO4, TRD, TMEM45A, IGFBP5, AKR1C3, TFAP2A, FAM117A, IFITM1, RASGRP1, DHCR24,
KRT19, P4HTM, DUSP1, LOC100272216, XIST, ADIPOQ, OPTN, PLIN1, CPA3, ERBB4, TSKU, TBX3, TGFBR3, COL14A1, C1QB, BBX, IL2RB, VTCN1, ZSCAN31, RCN1, PLCB1, IRS1, SELENBP1, NR3C1, PPL,
CYFIP2, RNASE1, RUNX1T1, BNIP3L, SELENOP, WNK1, COLEC12, RBP4, FTH1, PIK3R3, VNN1, GPX3, CPE, CES1, COL4A5, RARRES1, HOXA5, ADAMTS5, SECISBP2L, FADS2, TFPI, ABCG2, PTN, DPT, DHRS3,
IGFBP3, SEMA3C, IRF9, QPRT, CALCOCO1, AQP1, SERPINF1, PROM1, AKR1C1, PEG10, DNAJB2, H1-2, H2AC6, HLA-DQA1, ITM2C, P4HA1, MAGEA3, PINK1, CDIPT, FCGBP, KCNJ2, HSPA2, CFB, PERP, TF,
SYNE2, MATN2, ARHGEF12, SLC16A7, CTSK, EPAS1, SAT1, ORAI3, ATRX, KYNU, SULT1A2, PRSS23, MXRA5, STC1, SLC2A1, LAMP2, VWA5A, APOD, S100A4, SQSTM1, LGR4, AKR1C2, TRAC, JUP, CEP57,
PDCD4, DLG5, IDS, HMOX1, KLHL24, S100P, WFDC2, CD163, SYNE3, COL1A2, SYNM, NUPR1, AGR2, CBLB, SPINT1, PBXIP1, TMT1A, HBB, ME1, EPHX1, FAM8A1, VAV3, PLXNB2, TRIM22, C1orf54,
DEFB1, A2M, COL15A1, CCPG1, ATP1B1, NUCB2, DSP, ALDH5A1, ERBB2, BTG2, GPNMB, MAOB, FUCA1, GSN, GPRC5B

Decreased expression (164):
TMEM158, TNC, PFKP, CTPS1, RXYLT1, RRM2, UBE2S, BOP1, PLAC8, TFDP1, PSPH, NOLC1, SRSF7, MCM6, PAICS, SRI, IGFBP2, DKC1, CSE1L, DTL, PHLDA1, PRSS2, TIMM13, CBFB, CCNF,
TNFRSF12A, TACC3, CCN1, ABCE1, MELK, EIF2S1, GINS1, CCND1, EIF4EBP1, DBF4, C1orf116, EZH2, RANBP1, ZDHHC6, RFC2, BUB1, PPAT, RPS2, HNRNPAB, SET, C1QBP, ANP32B, STMN1, EMP1, ENO1,
DDX21, LSM7, TRIP13, ANXA3, SNAI2, PUS7, GRPEL1, SERPINE1, BIRC5, EXOSC2, CYCS, AMD1, MYBL2, RRS1, VRK1, ADRB2, FJX1, JPT1, PDSS1, CDC25A, SYNCRIP, ZWINT, LBR, GAL, MYC,
QDPR, LSM6, SERPINE2, CDK1, RRP1B, MCM3, AXL, MAFF, HMGA2, NOP56, ACTN1, MCM4, PODXL, NEK2, ARHGDIB, AURKA, UPP1, CEP55, CDC20, EREG, EIF5A, FOSL1, MCM5, SRM, TGFBI,
EMX2, HMGB2, TUBA4A, GINS2, FBP1, GLIPR1, NXT1, KLK10, PRPF4, SLC20A1, CDC6, AK4, PNP, NET1, TIPIN, PHLDA2, EDNRB, LMNB1, UAP1, MKI67, F3, IER2, MALL, S100A2, SLIRP,
CENPA, ARHGDIA, NUP85, DUSP6, PFAS, FABP5, MCM10, ALDH1A3, PCNA, SRSF3, ZNF22, CALD1, RBM34, FEN1, DNAJC9, SUV39H1, PLK1, POLR1E, COTL1, KIF14, MCL1, CCNA2, EMG1, FOXM1, THBS1,
SRSF6, KIF20A, POLR1G, LMNB2, PRPS1, ITGA6, POLE2, ZBTB18, RFC3, POLR3G, CENPU, PUM3, NOP16, NPM3
